Gallic acid_HEC-1-A
Homo sapiens, Harmonizome dataset Tahoe Therapeutics Tahoe 100M Perturbation Atlas

Gallic acid perturbation in HEC-1-A cell line (Tahoe Therapeutics)

Set type: drug perturbation
Association: gene-drug perturbation associations by differential expression of gene following drug perturbation
Measurement: gene expression by RNA-seq

Increased expression (100):
MYH9 ACTG1 ENO1 POTEF AHNAK APP EEF2 ITPR3 NPM1 RPL3 PRELID2 HSP90AB1 SET MACROD2 MYL6 PCBP2 ASPH FLNA PPP1R15A HSPA8 BNIP3 PLEC DNAJC5 TPM3 DIAPH1
EIF4B RPL4 MYEOV DYNC1H1 HNRNPU PKM APLP2 AXL RPS2 DSPP CALR EEF1A1 YBX1 HNRNPA1 UBR4 LRBA EIF4G2 SFPQ OSBPL10 UACA PRKAR1A BBS9 NRIP1 KDM6A SMC1A
USP9X HIVEP2 P4HB ZNF148 PHC3 SRRM2 YWHAG SMAD3 BAZ1B EIF3A RPS12 MPRIP LDHA TAF15 NFE2L1 ANKRD36 FTH1 YAP1 CSDE1 WDFY3 ATAD2 EIF4G1 MACF1 ANP32B SNX9
EIF4H HNRNPR PICALM FAT1 AFDN HSP90AA1 RAD23B ATP2C1 TOP2B PLS3 DYRK1A PTEN SRSF4 HNRNPH3 PARD3B OGA HLTF WAC CTNNB1 ADAM9 GSK3B WWOX CLTC PDIA6 RBBP7

Decreased expression (100):
- TMSB10 (thymosin beta 10)
- GAPDH (glyceraldehyde-3-phosphate dehydrogenase)
- IGFBP3 (insulin like growth factor binding protein 3)
- TPT1 (tumor protein, translationally-controlled 1)
- ALCAM (activated leukocyte cell adhesion molecule)
- CCND1 (cyclin D1)
- HMGA1 (high mobility group AT-hook 1)
- NDRG1 (N-myc downstream regulated 1)
- RPL35A (ribosomal protein L35a)
- DLC1 (DLC1 Rho GTPase activating protein)
- RHEX (regulator of hemoglobinization and erythroid cell expansion)
- RPS6 (ribosomal protein S6)
- ITGB8 (integrin subunit beta 8)
- MT2A (metallothionein 2A)
- HSPA5 (heat shock protein family A (Hsp70) member 5)
- FTL (ferritin light chain)
- S100A10 (S100 calcium binding protein A10)
- HMGA2 (high mobility group AT-hook 2)
- RPL34 (ribosomal protein L34)
- RPS24 (ribosomal protein S24)
- PTMA (prothymosin alpha)
- CREB5 (cAMP responsive element binding protein 5)
- VDAC1 (voltage dependent anion channel 1)
- GNAS (GNAS complex locus)
- LIMCH1 (LIM and calponin homology domains 1)
- SIPA1L3 (signal induced proliferation associated 1 like 3)
- AP2B1 (adaptor related protein complex 2 subunit beta 1)
- RPL32 (ribosomal protein L32)
- EMP1 (epithelial membrane protein 1)
- HMGB1 (high mobility group box 1)
- NUCKS1 (nuclear casein kinase and cyclin dependent kinase substrate 1)
- RBMS3 (RNA binding motif single stranded interacting protein 3)
- IER3 (immediate early response 3)
- H1-0 (H1.0 linker histone)
- PHLDB2 (pleckstrin homology like domain family B member 2)
- EGFR (epidermal growth factor receptor)
- ERO1A (endoplasmic reticulum oxidoreductase 1 alpha)
- MAML2 (mastermind like transcriptional coactivator 2)
- UBE2E2 (ubiquitin conjugating enzyme E2 E2)
- TNFRSF10B (TNF receptor superfamily member 10b)
- ADAMTS9 (ADAM metallopeptidase with thrombospondin type 1 motif 9)
- EGR1 (early growth response 1)
- BICD1 (BICD cargo adaptor 1)
- SRGAP1 (SLIT-ROBO Rho GTPase activating protein 1)
- ZFP36L1 (ZFP36 like 1 zinc finger CCCH-type)
- F3 (coagulation factor III, tissue factor)
- WDR45B (WD repeat domain 45B)
- PAX8 (paired box 8)
- LMNA (lamin A/C)
- RPS11 (ribosomal protein S11)
- RPL8 (ribosomal protein L8)
- BRIP1 (BRCA1 interacting DNA helicase 1)
- PTPRK (protein tyrosine phosphatase receptor type K)
- CLDN1 (claudin 1)
- ANKRD10 (ankyrin repeat domain 10)
- CD44 (CD44 molecule (IN blood group))
- FRAS1 (Fraser extracellular matrix complex subunit 1)
- RPL31 (ribosomal protein L31)
- DSCAML1 (DS cell adhesion molecule like 1)
- WWC1 (WW and C2 domain containing 1)
- NUFIP2 (nuclear FMR1 interacting protein 2)
- TBC1D8 (TBC1 domain family member 8)
- KRT19 (keratin 19)
- S100A6 (S100 calcium binding protein A6)
- SBF2 (SET binding factor 2)
- PCED1B (PC-esterase domain containing 1B)
- YWHAB (tyrosine 3-monooxygenase/tryptophan 5-monooxygenase activation protein beta)
- ARHGAP26 (Rho GTPase activating protein 26)
- MAP4 (microtubule associated protein 4)
- LITAF (lipopolysaccharide induced TNF factor)
- ATG7 (autophagy related 7)
- RSL1D1 (ribosomal L1 domain containing 1)
- FUS (FUS DNA/RNA binding protein)
- MYO1E (myosin IE)
- SCLT1 (sodium channel and clathrin linker 1)
- FBXL2 (F-box and leucine rich repeat protein 2)
- KRT7 (keratin 7)
- ARL6IP1 (ARL6 interacting reticulophagy regulator 1)
- WSB1 (WD repeat and SOCS box containing 1)
- LMAN1 (lectin, mannose binding 1)
- DOCK4 (dedicator of cytokinesis 4)
- GNB1 (G protein subunit beta 1)
- RPS29 (ribosomal protein S29)
- CHCHD2 (coiled-coil-helix-coiled-coil-helix domain containing 2)
- ANXA2 (annexin A2)
- S100A9 (S100 calcium binding protein A9)
- NDUFAF2 (NADH:ubiquinone oxidoreductase complex assembly factor 2)
- LAMA4 (laminin subunit alpha 4)
- UBE2D2 (ubiquitin conjugating enzyme E2 D2)
- KDM3A (lysine demethylase 3A)
- TIMP2 (TIMP metallopeptidase inhibitor 2)
- SSH2 (slingshot protein phosphatase 2)
- RPL38 (ribosomal protein L38)
- ST13 (ST13 Hsp70 interacting protein)
- RPS14 (ribosomal protein S14)
- S100A4 (S100 calcium binding protein A4)
- RPL28 (ribosomal protein L28)
- ARF1 (ARF GTPase 1)
- TAF1D (TATA-box binding protein associated factor, RNA polymerase I subunit D)
- RAB7A (RAB7A, member RAS oncogene family)
